Set: GSE180951 1 V 0 BLEOMYCIN MOUSE
Species: Mus musculus
Database: Enrichr library RummaGEO DrugPerturbations 2025
Study: GSE180951
Set type: genes differentially expressed after treatment with a drug or compound
Resource: https://rummageo.com/

Up-regulated or higher (24):
- Ltb (lymphotoxin B)
- Zyg11a (zyg-11 family member A, cell cycle regulator)
- Fam186a (family with sequence similarity 186, member A)
- Nudt7 (nudix hydrolase 7)
- Catsper1 (cation channel, sperm associated 1)
- Nebl (nebulette)
- Esyt1 (extended synaptotagmin-like protein 1)
- Tdrd12 (tudor domain containing 12)
- Mthfsd (methenyltetrahydrofolate synthetase domain containing)
- Slc43a2 (solute carrier family 43, member 2)
- Iqcf3 (IQ motif containing F3)
- Kcnj2 (potassium inwardly-rectifying channel, subfamily J, member 2)
- Agt (angiotensinogen)
- Dlx6 (distal-less homeobox 6)
- Hoxb13 (homeobox B13)
- Il36rn (interleukin 36 receptor antagonist)
- Lrguk (leucine-rich repeats and guanylate kinase domain containing)
- Tnk2 (tyrosine kinase, non-receptor, 2)
- Ffar4 (free fatty acid receptor 4)
- Lgsn (lengsin, lens protein with glutamine synthetase domain)
- Ccdc149 (coiled-coil domain containing 149)
- Sh2b3 (SH2B adaptor protein 3)
- Kcng1 (potassium voltage-gated channel, subfamily G, member 1)
- Jhy (junctional cadherin complex regulator)

Down-regulated or lower (34):
- Rnf103 (ring finger protein 103)
- Cspp1 (centrosome and spindle pole associated protein 1)
- Tor1aip2 (torsin A interacting protein 2)
- Acvrl1 (activin A receptor, type II-like 1)
- Bik (BCL2-interacting killer)
- Sf3b1 (splicing factor 3b, subunit 1)
- Dis3l2 (DIS3 like 3'-5' exoribonuclease 2)
- Pcdh1 (protocadherin 1)
- Phf20l1 (PHD finger protein 20-like 1)
- Ing4 (inhibitor of growth family, member 4)
- S100a4 (S100 calcium binding protein A4)
- Sycp3 (synaptonemal complex protein 3)
- Fam229b (family with sequence similarity 229, member B)
- Col4a1 (collagen, type IV, alpha 1)
- Lbp (lipopolysaccharide binding protein)
- Tmem250 (transmembrane protein 250)
- Fam133b (family with sequence similarity 133, member B)
- Ptprb (protein tyrosine phosphatase receptor type B)
- Ctsl (cathepsin L)
- Pde4d (phosphodiesterase 4D, cAMP specific)
- Foxs1 (forkhead box S1)
- Abca9 (ATP-binding cassette, sub-family A member 9)
- Llph (LLP homolog, long-term synaptic facilitation (Aplysia))
- Cdc20b (cell division cycle 20B)
- Fhl2 (four and a half LIM domains 2)
- Pard3 (par-3 family cell polarity regulator)
- Wdr26 (WD repeat domain 26)
- Jmy (junction-mediating and regulatory protein)
- Tex29 (testis expressed 29)
- Heca (hdc homolog, cell cycle regulator)
- Iscu (iron-sulfur cluster assembly enzyme)
- Dimt1 (DIM1 rRNA methyltransferase and ribosome maturation factor)
- Macir (macrophage immunometabolism regulator)
- Polr1f (RNA polymerase I subunit F)
